Organism: Homo sapiens
Source: Enrichr library Table Mining of CRISPR Studies
Set type: hits from tables of published CRISPR screens

Genes (9):
C16orf89, DHRS7B, KCNJ12, KIF9, KLHL18, MAP2K3, NATD1, SETD2, TMEM11

Gene set: Met region ncbi obtained database, PMC6473073 (Table1)
Study: PMC6473073
